# Ataluren_NCI-H2122

Organism: Homo sapiens
Source: Harmonizome dataset Tahoe Therapeutics Tahoe 100M Perturbation Atlas
Set type: drug perturbation
Association: gene-drug perturbation associations by differential expression of gene following drug perturbation
Measurement: gene expression by RNA-seq

Ataluren perturbation in NCI-H2122 cell line (Tahoe Therapeutics)

Increased expression (100):
HSP90AB1, NAMPT, RBM39, PGK1, ELL2, ZNF292, GBE1, NKD1, SSBP2, NUP58, CDC73, RERE, ROBO2, CCNL1, CTNNA1, CERS6, B4GALT5, CSNK1A1, RBPJ, NFAT5, HSPD1, HNRNPA1, ANKRD11, KDM6A, FAM13A,
PAPOLA, ZFAND3, TNFRSF10B, TCEA2, UBR5, LCORL, ERRFI1, EEF2, ACTN4, EIF3H, KMT2E, PDPK1, DST, HDLBP, WDR43, GOLGA4, MYCBP2, LRP12, GSK3B, P4HA1, NGLY1, PNISR, HSP90B1, SRRM2, HMBOX1,
KIF5B, EEF1A1, NF1, SYT1, GPC6, ACTR3, KMT2C, SCAF8, PRRC2C, RLF, FMNL2, USP15, PPP6R3, HOOK2, LRCH1, USP9X, PRRC2B, ANKRD17, GMDS, MON2, PARD3, TRA2B, PABPC1, KANSL1, CSDE1,
TOP2A, SLC2A3, PDK3, NCKAP1, PUM1, TBL1X, PRKDC, PDE4B, ARRDC3, DYRK1A, GARS1, SET, QKI, ATP13A3, NFKBIA, NOP58, HSPA9, RSRC2, RPS4X, SPATA13, HIF1A, DLC1, TCF12, WDR26, PCM1

Decreased expression (100):
- GAPDH (glyceraldehyde-3-phosphate dehydrogenase)
- TMSB10 (thymosin beta 10)
- ITGA2 (integrin subunit alpha 2)
- LMO7 (LIM domain 7)
- BACE2 (beta-secretase 2)
- TM4SF1 (transmembrane 4 L six family member 1)
- LAMB3 (laminin subunit beta 3)
- PRKCA (protein kinase C alpha)
- ATOSA (atos homolog A)
- LAMC2 (laminin subunit gamma 2)
- SEMA3C (semaphorin 3C)
- B2M (beta-2-microglobulin)
- SMYD3 (SET and MYND domain containing 3)
- FTL (ferritin light chain)
- RPS25 (ribosomal protein S25)
- MT2A (metallothionein 2A)
- KATNBL1 (katanin regulatory subunit B1 like 1)
- TXNRD1 (thioredoxin reductase 1)
- VIM (vimentin)
- SAMD4A (sterile alpha motif domain containing 4A)
- MYO1E (myosin IE)
- AK1 (adenylate kinase 1)
- HLA-A (major histocompatibility complex, class I, A)
- ERC2 (ELKS/RAB6-interacting/CAST family member 2)
- STAT6 (signal transducer and activator of transcription 6)
- UBC (ubiquitin C)
- SVIL (supervillin)
- CAPN2 (calpain 2)
- RPL35A (ribosomal protein L35a)
- ATP2C2 (ATPase secretory pathway Ca2+ transporting 2)
- ESYT2 (extended synaptotagmin 2)
- CEACAM6 (CEA cell adhesion molecule 6)
- PITPNC1 (phosphatidylinositol transfer protein cytoplasmic 1)
- TPM4 (tropomyosin 4)
- HLA-B (major histocompatibility complex, class I, B)
- CD55 (CD55 molecule (Cromer blood group))
- GLIS3 (GLIS family zinc finger 3)
- F3 (coagulation factor III, tissue factor)
- ZNFX1 (zinc finger NFX1-type containing 1)
- KYNU (kynureninase)
- ERO1A (endoplasmic reticulum oxidoreductase 1 alpha)
- KRT19 (keratin 19)
- LIMCH1 (LIM and calponin homology domains 1)
- CEACAM5 (CEA cell adhesion molecule 5)
- RPS21 (ribosomal protein S21)
- TPT1 (tumor protein, translationally-controlled 1)
- FN1 (fibronectin 1)
- STAU1 (staufen double-stranded RNA binding protein 1)
- S100A11 (S100 calcium binding protein A11)
- NR3C1 (nuclear receptor subfamily 3 group C member 1)
- RAB22A (RAB22A, member RAS oncogene family)
- ANKLE2 (ankyrin repeat and LEM domain containing 2)
- IQCJ-SCHIP1 (IQCJ-SCHIP1 readthrough)
- GNAS (GNAS complex locus)
- SUPT3H (SPT3 homolog, SAGA and STAGA complex component)
- PKM (pyruvate kinase M1/2)
- MCTP2 (multiple C2 and transmembrane domain containing 2)
- RBM47 (RNA binding motif protein 47)
- MARCHF6 (membrane associated ring-CH-type finger 6)
- SEC31A (SEC31 homolog A, COPII component)
- IGF1R (insulin like growth factor 1 receptor)
- CEMIP (cell migration inducing hyaluronidase 1)
- BZW1 (basic leucine zipper and W2 domains 1)
- RAB11FIP1 (RAB11 family interacting protein 1)
- MMAB (metabolism of cobalamin associated B)
- S100A10 (S100 calcium binding protein A10)
- TMCC3 (transmembrane and coiled-coil domain family 3)
- CDCP1 (CUB domain containing protein 1)
- PLAUR (plasminogen activator, urokinase receptor)
- CLIP1 (CAP-Gly domain containing linker protein 1)
- IGFBP3 (insulin like growth factor binding protein 3)
- CD44 (CD44 molecule (IN blood group))
- ANTXR2 (ANTXR cell adhesion molecule 2)
- ANXA2 (annexin A2)
- ERGIC1 (endoplasmic reticulum-golgi intermediate compartment 1)
- RPL15 (ribosomal protein L15)
- RPS11 (ribosomal protein S11)
- PNRC1 (proline rich nuclear receptor coactivator 1)
- UBE2H (ubiquitin conjugating enzyme E2 H)
- RPS3 (ribosomal protein S3)
- PRSS23 (serine protease 23)
- GPRC5A (G protein-coupled receptor class C group 5 member A)
- DOCK5 (dedicator of cytokinesis 5)
- RPS24 (ribosomal protein S24)
- DOCK4 (dedicator of cytokinesis 4)
- PPDPF (pancreatic progenitor cell differentiation and proliferation factor)
- TJP1 (tight junction protein 1)
- STAT3 (signal transducer and activator of transcription 3)
- ARHGAP21 (Rho GTPase activating protein 21)
- CSTB (cystatin B)
- RPS23 (ribosomal protein S23)
- JMJD1C (jumonji domain containing 1C)
- SLC25A36 (solute carrier family 25 member 36)
- SMURF1 (SMAD specific E3 ubiquitin protein ligase 1)
- S100A6 (S100 calcium binding protein A6)
- TMPRSS4 (transmembrane serine protease 4)
- GRB10 (growth factor receptor bound protein 10)
- DLG1 (discs large MAGUK scaffold protein 1)
- LGALS3 (galectin 3)
- NPEPPS (aminopeptidase puromycin sensitive)
